Organism: Homo sapiens
Source: Harmonizome dataset Carcinogenome Chemical Perturbation Carcinogenicity Signatures
Set type: small molecule perturbation
Association: gene-small molecule perturbation associations by differential expression of gene following small molecule perturbation
Measurement: gene expression by L1000 assay

Increased expression (31):
GATA3 MAP7 AMDHD2 PRR15L NUCB2 CSK PPARG JADE2 DCUN1D4 HERC6 POLD4 NOTCH1 ATP11B EPN2 GPER1 GSTZ1 HOXA10 CHMP6 LCN2 CAPN1 ABCB6 AGL ABCC5 LYN SLC2A6
MTHFD2 NOSIP TIAM1 IKBKE LOC122526780 KDM5A

Decreased expression (20):
- LAP3 (leucine aminopeptidase 3)
- AKR7A2 (aldo-keto reductase family 7 member A2)
- OXA1L (OXA1L mitochondrial inner membrane insertase)
- LDHD (lactate dehydrogenase D)
- TSPAN4 (tetraspanin 4)
- CDKN1B (cyclin dependent kinase inhibitor 1B)
- CCDC86 (coiled-coil domain containing 86)
- MAP4K4 (mitogen-activated protein kinase kinase kinase kinase 4)
- ZNF586 (zinc finger protein 586)
- CCNB2 (cyclin B2)
- IARS2 (isoleucyl-tRNA synthetase 2, mitochondrial)
- ST6GALNAC2 (ST6 N-acetylgalactosaminide alpha-2,6-sialyltransferase 2)
- ITGB1BP1 (integrin subunit beta 1 binding protein 1)
- TARBP1 (tRNA guanosine 2 -O-methyltransferase TARBP1)
- SLC35F2 (solute carrier family 35 member F2)
- FOS (Fos proto-oncogene, AP-1 transcription factor subunit)
- PCNA (proliferating cell nuclear antigen)
- RFC2 (replication factor C subunit 2)
- CNDP2 (carnosine dipeptidase 2)
- KDM1A (lysine demethylase 1A)

Gene set: CRCGN010_HEPG2_24H:P09
4,4'-methylene-bis(2-chloro?aniline) 9.7 um perturbation at 24 h in HEPG2 (Carcinogenome)
